Organism: Homo sapiens
Source: Enrichr library LINCS L1000 Chem Pert
Set type: genes differentially expressed after treatment with a drug or compound
Resource: https://clue.io/

Up-regulated or higher (71):
FXYD3, PALLD, IGFBP2, NEBL, SESN1, BASP1, YPEL5, BNIP3L, NR4A2, MX2, GDF15, SLC12A2, H2BC12, CDKN1A, DHRS7, DDB2, H2AC6, CALD1, FBP1, ASMTL, F2RL1, DDX3Y, PECAM1, TRIM2, ARHGAP6,
KDM5D, H2BC5, SLC5A6, THBS1, SQOR, MAPRE2, CD55, PLCB4, TFF3, SOX4, OLFM4, SELENBP1, RPS4Y1, DDIT4, TRIM22, XPO7, MVP, TFF1, AGR2, ABCC3, AREG, TXNIP, ABAT, TBX3, GATA3,
PLA2G4A, SAMD4A, PHLDA2, PAPSS2, CCNG2, TFAP2B, FZD7, HOXC6, LGALS4, CYFIP2, NELL2, H2BC12L, SERINC1, RHOB, MPDZ, FOSL1, ARMCX2, DNAJC12, CD9, MAGED2, SMAD3

Down-regulated or lower (84):
- AGT (angiotensinogen)
- APOBEC3B (apolipoprotein B mRNA editing enzyme catalytic subunit 3B)
- APOC1 (apolipoprotein C1)
- ASCL1 (achaete-scute family bHLH transcription factor 1)
- ASRGL1 (asparaginase and isoaspartyl peptidase 1)
- ATAD2 (ATPase family AAA domain containing 2)
- ATF5 (activating transcription factor 5)
- BIRC5 (baculoviral IAP repeat containing 5)
- C3 (complement C3)
- CASP3 (caspase 3)
- CCNB2 (cyclin B2)
- CCNF (cyclin F)
- CDC20 (cell division cycle 20)
- CDC6 (cell division cycle 6)
- CDK1 (cyclin dependent kinase 1)
- CDKN3 (cyclin dependent kinase inhibitor 3)
- CENPU (centromere protein U)
- CEP55 (centrosomal protein 55)
- CNN3 (calponin 3)
- COPS7A (COP9 signalosome subunit 7A)
- DNAJA3 (DnaJ heat shock protein family (Hsp40) member A3)
- DPT (dermatopontin)
- DTL (denticleless E3 ubiquitin protein ligase adapter)
- EMG1 (EMG1 N1-specific pseudouridine methyltransferase)
- EPHX1 (epoxide hydrolase 1)
- EREG (epiregulin)
- EZH2 (enhancer of zeste 2 polycomb repressive complex 2 subunit)
- F3 (coagulation factor III, tissue factor)
- FABP7 (fatty acid binding protein 7)
- FBLN1 (fibulin 1)
- FCER1A (Fc epsilon receptor Ia)
- FEN1 (flap structure-specific endonuclease 1)
- FGFR3 (fibroblast growth factor receptor 3)
- FOXG1 (forkhead box G1)
- FOXM1 (forkhead box M1)
- GGH (gamma-glutamyl hydrolase)
- GINS1 (GINS complex subunit 1)
- GINS2 (GINS complex subunit 2)
- GLUL (glutamate-ammonia ligase)
- GPX3 (glutathione peroxidase 3)
- GRWD1 (glutamate rich WD repeat containing 1)
- IDO1 (indoleamine 2,3-dioxygenase 1)
- IMPA2 (inositol monophosphatase 2)
- IPO13 (importin 13)
- KIF14 (kinesin family member 14)
- KIF18B (kinesin family member 18B)
- KIF4A (kinesin family member 4A)
- LMO4 (LIM domain only 4)
- MAPKAPK5 (MAPK activated protein kinase 5)
- MELK (maternal embryonic leucine zipper kinase)
- MOXD1 (monooxygenase DBH like 1)
- NEK2 (NIMA related kinase 2)
- NIBAN1 (niban apoptosis regulator 1)
- NMU (neuromedin U)
- NPTX2 (neuronal pentraxin 2)
- NRGN (neurogranin)
- NUSAP1 (nucleolar and spindle associated protein 1)
- PCLAF (PCNA clamp associated factor)
- PDLIM1 (PDZ and LIM domain 1)
- POLE2 (DNA polymerase epsilon 2, accessory subunit)
- PRC1 (protein regulator of cytokinesis 1)
- PXMP2 (peroxisomal membrane protein 2)
- RACGAP1 (Rac GTPase activating protein 1)
- RBP1 (retinol binding protein 1)
- RFC2 (replication factor C subunit 2)
- RFC4 (replication factor C subunit 4)
- RFC5 (replication factor C subunit 5)
- RRM2 (ribonucleotide reductase regulatory subunit M2)
- SLC1A3 (solute carrier family 1 member 3)
- SPON1 (spondin 1)
- STMN1 (stathmin 1)
- TAF15 (TATA-box binding protein associated factor 15)
- TBL1X (transducin beta like 1 X-linked)
- TMPO (thymopoietin)
- TNFAIP6 (TNF alpha induced protein 6)
- TNFSF10 (TNF superfamily member 10)
- TOP2A (DNA topoisomerase II alpha)
- TPSAB1 (tryptase alpha/beta 1)
- TPSB2 (tryptase beta 2)
- TUBG1 (tubulin gamma 1)
- USP1 (ubiquitin specific peptidase 1)
- VGLL4 (vestigial like family member 4)
- YKT6 (YKT6 vesicular SNARE protein)
- ZWINT (ZW10 interacting kinetochore protein)

Gene list: LJP009 MCF7 24H-JWE-035-1.11
